Gene list: AK1
Species: Homo sapiens
Database: Harmonizome dataset LINCS L1000 CMAP CRISPR Knockout Consensus Signatures
Description: adenylate kinase 1. Adenylate kinase is an enzyme involved in regulating the adenine nucleotide composition within a cell by catalyzing the reversible transfer of phosphate group among adinine nucleotides. Three isozymes of adenylate kinase have been identified in vertebrates, adenylate isozyme 1 (AK1), 2 (AK2) and 3 (AK3). AK1 is found in the cytosol of skeletal muscle, brain and erythrocytes, whereas AK2 and AK3 are found in the mitochondria of other tissues including liver and heart. AK1 was identified because of its association with a rare genetic disorder causing nonspherocytic hemolytic anemia where a mutation in the AK1 gene was found to reduce the catalytic activity of the enzyme. [provided by RefSeq, Jul 2008] (NCBI Entrez Gene Database, 203)
Link: https://ncbi.nlm.nih.gov/gene/203
Set type: gene perturbation
Association: gene-gene associations by differential expression of gene A following perturbation of gene B
Measurement: gene expression by L1000 assay

Increased expression (249):
MAP7, AGR2, PMP22, RPS4Y1, TFF1, OLFM4, CPE, IGFBP5, F13A1, TFF3, ADCY9, CD9, KIF20A, ACKR3, DACH1, GLUL, COL15A1, ZW10, CAMK2N1, CD163, ACTG2, EXPH5, CEACAM6, KDM5D, BASP1,
HHEX, TMEM158, CRISP3, FOXF1, H1-0, S100A14, MAOB, CADM1, PLA2G2A, SOX9, CFD, CDC42, SPARCL1, CA2, SCGB1D2, HIRA, TYROBP, RANBP1, CD14, SCGB2A2, PRC1, RGCC, PDLIM3, ADIRF, RNASE1,
SDC2, HSD17B6, KRT19, PPL, DNAJB6, SLC4A4, TACC1, RFC5, GRIA2, RTN2, RAD23B, PCNA, H2BC5, TPSAB1, ELANE, KRT18, CRIP1, MS4A3, DUSP1, DNAJA3, MMP7, PCLAF, SLC27A2, ZNF652, GJA1,
RIN2, CTSZ, CCL2, GDE1, SLC39A8, WFDC1, TRPS1, FCER1G, C1QA, MGLL, SERPINB2, TBX3, SERPING1, HIC2, ENC1, TCIM, MT1E, CD93, LMNB1, FOXA1, ANP32A, RHOB, H2AX, MT1M, RNASE6,
DEPTOR, SLC12A2, SLC1A3, MS4A4A, S100A8, CCP110, STOM, GALNT12, ST6GALNAC5, SLC24A3, TNC, PCSK6, CDKN2C, CEP70, SMAD3, GALNT7, CHGB, DAZAP2, MB, HNRNPM, MT1F, TPBG, SPINK4, F3, KLF9,
UNC13B, IL18, PPP3CA, CLU, COBLL1, VAMP8, AXL, AQP3, H2AC8, CPA3, FHL1, GUSBP3, ZDHHC11, SET, CHN1, TMSB15A, GGCX, NNMT, VSIG4, ARNT2, PLN, MAP4K4, APBA2, AHCYL1, COBL,
PLP2, TLK2, CSF1R, TMPRSS2, DIXDC1, S100P, SLC39A6, MANSC1, FGF13, SCD5, PRKACB, COG5, ZWINT, NPTX1, PDE2A, CDCP1, MCF2L, PDE4D, C1QB, SCUBE2, ST6GALNAC2, NPTX2, MAN1C1, SAP30, S100A10,
UTP14A, ESRP1, EIF1AY, CHKB, MAFB, ACSM3, PPM1H, LTF, NHERF1, CRTC3, ABLIM3, TPD52L1, MAOA, DNAJC6, MYB, GPSM2, PCTP, CST3, EMP1, NSF, GOLM1, MYH11, CDC45, PHF10, IRS1,
CYP2B6, MOCOS, SLC35A3, ERBB4, CEACAM8, VPS13D, TSPAN7, TBC1D30, ABCF1, GLUD2, CCR1, SLCO4A1, DNAJC15, TRAM1, PLS1, MFHAS1, ELAPOR1, DUSP3, DOP1B, CROCCP2, DSC2, PAX6, EGLN3, MYO5C, TOX3,
CANX, LYST, SLC2A5, FUT9, AQP1, PRKAG2, OSBPL1A, LAMP5, RTN1, ST18, ALOX5AP, EREG, C1orf115, TMEM45A, H1-2, ACLY, CD69, ZHX2, MS4A6A, NPM3, APOA2, RMND1, ATP1A2, CGA

Decreased expression (250):
XIC, ADD3, CD58, RGS4, TCTA, UCHL1, LY96, CEMIP, GPR137B, OXTR, GSTP1, LAMP3, MME, TRIM22, IGFBP2, POU2AF1, KLF2, CDKN1A, SRPX, CXCL13, GOLGA8A, GLS, HOMER1, LGALS3BP, NRN1,
STEAP1, CYP1B1, FAM3C, UFM1, CHI3L1, GCH1, CSTB, MIA, BCAT1, GGH, OCRL, MVP, ARMCX2, IFI27, LGMN, IL2RG, LBH, GPNMB, FTH1, MYH10, GSDME, SEL1L3, CLIC5, ADGRG2, SEMA3C,
IFI16, CCNG1, NEK7, TUBB2B, DMTF1, IL13RA2, TIMM9, COL16A1, MEOX2, TNFSF10, ATOX1, WT1, TCL1A, PLXNA1, CCL20, RCAN1, TAF10, ALCAM, CDH2, DOK5, STK10, AIM2, CALCA, HAL, LAMB1,
LYPD1, PHF11, DKK1, EGR2, AP3S1, VEGFA, CLIC3, SMC1A, SULT1C2, PPBP, ETV5, ZMAT3, CHST11, RECK, THBS2, HERC5, PPP2R5E, TNFAIP3, SERPINB9, CAPRIN2, LTBP2, FMO2, GSPT2, IFI44L, IGFBP6,
FKBP11, MEG3, BAX, LDB2, FOLR1, SCNN1A, SCGB1A1, JAG2, LHFPL6, NHS, TMEM255A, TBC1D4, RPS27L, OSBPL9, MOXD1, HAPLN1, MAGEA12, PTGER3, MAGED1, CHCHD7, LCK, SLAMF1, NSG1, POSTN, OFD1,
FBXW7, BCHE, DLK1, RAI14, LRRC17, NBEAL2, PLAT, DPEP1, ITGA4, IFT25, TFRC, BTG3, TNFRSF10B, MDK, ADAM19, NCK1, CNMD, NR0B1, MAGEA3, TSNAX, MX2, SLIT1, PENK, GALNT2, BRD4,
FMO1, GDPD5, FXYD5, P4HA1, RELB, LSAMP, CHEK1, RRAS2, SYNE3, CCL5, FPGS, IRF4, RGL1, HAS2, CYP4B1, BPIFA1, ASCL1, TNFRSF25, GAS2, SEMA5A, MARCKSL1, INAVA, TBCB, ITGA10, RPL36,
DENND2B, ZNF331, EBI3, MS4A1, BGN, MUC5AC, SIX1, CCDC90B, BAMBI, XAF1, RBM47, IL32, ZBTB1, PDZD2, LY75, CRISPLD2, RRAGD, IL1A, TCIRG1, FSCN1, ITPR3, IGLL1, ARPC1B, SNAI2, NGFR,
CD151, XPNPEP1, EIF4E2, PGLS, CCDC28B, MPHOSPH6, ACADVL, N4BP2L2, APOL1, IER5, UROS, SLC35G2, PLEKHA4, ABCA5, APOBEC3G, CAPG, ELOVL4, ACSL4, MEF2C, OGN, KRT14, AKAP12, NID1, LIMS2, TAPBP,
GNAS, SPON2, ITGAV, GTPBP8, HAS1, PINLYP, IFI44, MSMO1, SEPTIN10, C1orf54, KDM6A, CD8A, VAMP1, OPTN, GUK1, SMCO4, MRPL23, MAMLD1, KRR1, TSPO, SLC25A6, TBX2, PXMP2, TIPRL, ANXA10
